Organism: Homo sapiens
Source: Harmonizome dataset CMAP Signatures of Differentially Expressed Genes for Small Molecules
Set type: small molecule perturbation
Association: gene-small molecule associations by differential expression of gene following small molecule perturbation
Measurement: gene expression by microarray

Increased expression (97):
- CLMN (calmin)
- GCLM (glutamate-cysteine ligase modifier subunit)
- CD53 (CD53 molecule)
- RASAL1 (RAS protein activator like 1)
- TRIM2 (tripartite motif containing 2)
- UNC93B1 (unc-93B1 regulator of TLR signaling)
- PCM1 (pericentriolar material 1)
- CAMK1 (calcium/calmodulin dependent protein kinase I)
- PLK4 (polo like kinase 4)
- AKR1C2 (aldo-keto reductase family 1 member C2)
- SIK2 (salt inducible kinase 2)
- TSKU (tsukushi, small leucine rich proteoglycan)
- TTC9 (tetratricopeptide repeat domain 9)
- PTGES (prostaglandin E synthase)
- FAM30A (family with sequence similarity 30 member A)
- HMOX1 (heme oxygenase 1)
- CYP26A1 (cytochrome P450 family 26 subfamily A member 1)
- SCNN1A (sodium channel epithelial 1 subunit alpha)
- CNNM2 (cyclin and CBS domain divalent metal cation transport mediator 2)
- SLC48A1 (solute carrier family 48 member 1)
- HOXA4 (homeobox A4)
- IFT140 (intraflagellar transport 140)
- KDM5A (lysine demethylase 5A)
- HK2 (hexokinase 2)
- RNASEL (ribonuclease L)
- PFKFB3 (6-phosphofructo-2-kinase/fructose-2,6-biphosphatase 3)
- MGC12488
- BTG2 (BTG anti-proliferation factor 2)
- CRYBG2 (crystallin beta-gamma domain containing 2)
- DUSP4 (dual specificity phosphatase 4)
- BIN1 (bridging integrator 1)
- VDR (vitamin D receptor)
- TXNRD1 (thioredoxin reductase 1)
- PLEKHA6 (pleckstrin homology domain containing A6)
- KCNMB3 (potassium calcium-activated channel subfamily M regulatory beta subunit 3)
- HAUS5 (HAUS augmin like complex subunit 5)
- AK2 (adenylate kinase 2)
- CEP164 (centrosomal protein 164)
- IL15RA (interleukin 15 receptor subunit alpha)
- EPAS1 (endothelial PAS domain protein 1)
- SOX9 (SRY-box transcription factor 9)
- SLC22A5 (solute carrier family 22 member 5)
- ZSWIM1 (zinc finger SWIM-type containing 1)
- TMPRSS4 (transmembrane serine protease 4)
- SKAP2 (src kinase associated phosphoprotein 2)
- PVR (PVR cell adhesion molecule)
- CFLAR (CASP8 and FADD like apoptosis regulator)
- OSGIN1 (oxidative stress induced growth inhibitor 1)
- CYP26B1 (cytochrome P450 family 26 subfamily B member 1)
- LOC157562
- RPL35A (ribosomal protein L35a)
- FGD1 (FYVE, RhoGEF and PH domain containing 1)
- MBP (myelin basic protein)
- GPX2 (glutathione peroxidase 2)
- DUSP2 (dual specificity phosphatase 2)
- HOXA5 (homeobox A5)
- PLEKHG3 (pleckstrin homology and RhoGEF domain containing G3)
- SLC7A11 (solute carrier family 7 member 11)
- RAP1GAP (RAP1 GTPase activating protein)
- SORBS3 (sorbin and SH3 domain containing 3)
- GDF11 (growth differentiation factor 11)
- DHRS3 (dehydrogenase/reductase 3)
- ACSL4 (acyl-CoA synthetase long chain family member 4)
- PPIL2 (peptidylprolyl isomerase like 2)
- PTGS1 (prostaglandin-endoperoxide synthase 1)
- BDKRB2 (bradykinin receptor B2)
- PHLDA1 (pleckstrin homology like domain family A member 1)
- SYBU (syntabulin)
- MTMR2 (myotubularin related protein 2)
- TGFBI (transforming growth factor beta induced)
- ABCC4 (ATP binding cassette subfamily C member 4 (PEL blood group))
- CA12 (carbonic anhydrase 12)
- FAM174B (family with sequence similarity 174 member B)
- GOSR2 (golgi SNAP receptor complex member 2)
- ACTR5 (actin related protein 5)
- HHEX (hematopoietically expressed homeobox)
- DCAF17 (DDB1 and CUL4 associated factor 17)
- SH3BP2 (SH3 domain binding protein 2)
- DYRK2 (dual specificity tyrosine phosphorylation regulated kinase 2)
- GRK2 (G protein-coupled receptor kinase 2)
- FANCA (FA complementation group A)
- HOXC13 (homeobox C13)
- AKR1C3 (aldo-keto reductase family 1 member C3)
- ALCAM (activated leukocyte cell adhesion molecule)
- CRISPLD2 (cysteine rich secretory protein LCCL domain containing 2)
- POU4F1 (POU class 4 homeobox 1)
- AKR1C1 (aldo-keto reductase family 1 member C1)
- MVB12B (multivesicular body subunit 12B)
- AGFG2 (ArfGAP with FG repeats 2)
- SRC (SRC proto-oncogene, non-receptor tyrosine kinase)
- UTRN (utrophin)
- PLA2G10 (phospholipase A2 group X)
- ELF3 (E74 like ETS transcription factor 3)
- NF2 (NF2, moesin-ezrin-radixin like (MERLIN) tumor suppressor)
- ABCC3 (ATP binding cassette subfamily C member 3)
- TUBG2 (tubulin gamma 2)
- MAB21L4 (mab-21 like 4)

Decreased expression (97):
- PCSK7 (proprotein convertase subtilisin/kexin type 7)
- CDK5RAP2 (CDK5 regulatory subunit associated protein 2)
- FRS2 (fibroblast growth factor receptor substrate 2)
- AGPAT3 (1-acylglycerol-3-phosphate O-acyltransferase 3)
- CBR4 (carbonyl reductase 4)
- TSC22D4 (TSC22 domain family member 4)
- TRAF5 (TNF receptor associated factor 5)
- GNB1L (G protein subunit beta 1 like)
- PLA2G15 (phospholipase A2 group XV)
- EPB41L5 (erythrocyte membrane protein band 4.1 like 5)
- EPPK1 (epiplakin 1)
- DCAF13 (DDB1 and CUL4 associated factor 13)
- MCOLN1 (mucolipin TRP cation channel 1)
- SAV1 (salvador family WW domain containing protein 1)
- RAPGEFL1 (Rap guanine nucleotide exchange factor like 1)
- PDP1 (pyruvate dehydrogenase phosphatase catalytic subunit 1)
- FAM53B (family with sequence similarity 53 member B)
- SLC4A2 (solute carrier family 4 member 2)
- SLC6A14 (solute carrier family 6 member 14)
- PYCR3 (pyrroline-5-carboxylate reductase 3)
- PRAF2 (PRA1 domain family member 2)
- TPST1 (tyrosylprotein sulfotransferase 1)
- TINF2 (TERF1 interacting nuclear factor 2)
- ZNF365 (zinc finger protein 365)
- TGFBRAP1 (transforming growth factor beta receptor associated protein 1)
- ZNF286A (zinc finger protein 286A)
- EFNA1 (ephrin A1)
- SLC20A2 (solute carrier family 20 member 2)
- IRF7 (interferon regulatory factor 7)
- SGMS1 (sphingomyelin synthase 1)
- CKB (creatine kinase B)
- SULF1 (sulfatase 1)
- TUBA3C (tubulin alpha 3c)
- MANBA (mannosidase beta)
- ANXA1 (annexin A1)
- PLEKHO1 (pleckstrin homology domain containing O1)
- FZD4 (frizzled class receptor 4)
- GJA1 (gap junction protein alpha 1)
- GHR (growth hormone receptor)
- ARID3A (AT-rich interaction domain 3A)
- CAPN5 (calpain 5)
- EVPL (envoplakin)
- GPATCH3 (G-patch domain containing 3)
- VASH2 (vasohibin 2)
- COL9A2 (collagen type IX alpha 2 chain)
- CTSV (cathepsin V)
- CCNT1 (cyclin T1)
- FBXO2 (F-box protein 2)
- CLSPN (claspin)
- C1orf115 (chromosome 1 open reading frame 115)
- CADM1 (cell adhesion molecule 1)
- NXN (nucleoredoxin)
- LAMA5 (laminin subunit alpha 5)
- TCTN1 (tectonic family member 1)
- LRRC49 (leucine rich repeat containing 49)
- ST6GALNAC2 (ST6 N-acetylgalactosaminide alpha-2,6-sialyltransferase 2)
- PPP1R13L (protein phosphatase 1 regulatory subunit 13 like)
- MBNL3 (muscleblind like splicing regulator 3)
- NUP62CL (nucleoporin 62 C-terminal like)
- H2AC13 (H2A clustered histone 13)
- CYP2J2 (cytochrome P450 family 2 subfamily J member 2)
- ZNF480 (zinc finger protein 480)
- PODXL (podocalyxin like)
- PLPPR2 (phospholipid phosphatase related 2)
- MXRA7 (matrix remodeling associated 7)
- ONECUT2 (one cut homeobox 2)
- TCTN2 (tectonic family member 2)
- BTBD2 (BTB domain containing 2)
- IP6K1 (inositol hexakisphosphate kinase 1)
- SREK1IP1 (SREK1 interacting protein 1)
- MINDY1 (MINDY lysine 48 deubiquitinase 1)
- ALPK1 (alpha kinase 1)
- BEX4 (brain expressed X-linked 4)
- SUZ12P1 (SUZ12 pseudogene 1)
- XPC (XPC complex subunit, DNA damage recognition and repair factor)
- SFT2D2 (SFT2 domain containing 2)
- MBTPS2 (membrane bound transcription factor peptidase, site 2)
- IGSF3 (immunoglobulin superfamily member 3)
- H2AC14 (H2A clustered histone 14)
- EGR3 (early growth response 3)
- MBD5 (methyl-CpG binding domain protein 5)
- RIPK1 (receptor interacting serine/threonine kinase 1)
- PUS7L (pseudouridine synthase 7 like)
- MICALL2 (MICAL like 2)
- UGGT2 (UDP-glucose glycoprotein glucosyltransferase 2)
- DNM1 (dynamin 1)
- PLCXD1 (phosphatidylinositol specific phospholipase C X domain containing 1)
- PGP (phosphoglycolate phosphatase)
- SLC27A6 (solute carrier family 27 member 6)
- PAQR4 (progestin and adipoQ receptor family member 4)
- ARF5 (ARF GTPase 5)
- SMPDL3A (sphingomyelin phosphodiesterase acid like 3A)
- BCL9 (BCL9 transcription coactivator)
- RPAP2 (RNA polymerase II associated protein 2)
- IRX4 (iroquois homeobox 4)
- ARHGEF1 (Rho guanine nucleotide exchange factor 1)
- MXD3 (MAX dimerization protein 3)

Set: isotretinoin-7438
